Organism: Homo sapiens
Source: Enrichr library LINCS L1000 Chem Pert
Set type: genes differentially expressed after treatment with a drug or compound
Resource: https://clue.io/

Up-regulated or higher (42):
REEP4, ANK1, RPL18, COPS8, NOTCH1, MLEC, XK, TCF12, DKFZP434A062, KDM4B, RREB1, ZZZ3, PGAM1, RPA1, GJB3, ITCH, FAH, NPEPL1, DTX2, ETV2, ACAA2, BRD3OS, HUS1, DNMT1, CALU,
ZZEF1, SOX11, COPS7B, PPP1R14B, ATN1, C5, TALDO1, PROM1, TANC2, TAOK2, IL22RA1, TAPBPL, KIAA0894, TBC1D1, WASHC4, H2BC8, FMO2

Down-regulated or lower (17):
NMT1, CHKA, ACSBG1, IPO13, ENPP1, GLP2R, DHX29, CD8A, BBS4, CDC42, RAB11FIP2, CD86, IFNA2, SEC61A2, ATP6V0A2, CDC14B, AP1M2

Gene set: CPC014 PC3 6H-hy-11066-10.0
